Organism: Homo sapiens
Source: Harmonizome dataset GEO Signatures of Differentially Expressed Genes for Viral Infections
Set type: virus perturbation
Association: gene-virus associations by differential expression of gene following viral infection
Measurement: gene expression by microarray

Increased expression (300):
LEAP2, FGF7, AVIL, PPP1R1C, COL21A1, LOC100505915, ADTRP, CHCHD5, PRR4, DDR2, POM121, CFAP70, NEXN-AS1, B9D1, TNFSF13B, TMEM217, IFIT1, BTBD7, TENT5A, LOC646626, IFIT2, GARIN1B, SERTAD4-AS1, ACTA1, GTF2H2B,
LRRN1, LOC730183, LVRN, OR7E156P, HOXA7, PRPS2, FGF12, USP18, MDH2, APOL6, MOV10L1, MIR9-2HG, IDO1, GJD4, SARS1, C1orf53, RPL39L, PARP12, LEMD1, DNAJC4, LORICRIN, UBE2W, PPP1R3F, HRH1, TNF,
ADAMTS1, MNX1, CD274, ZBP1, ARL3, GP5, FGF2, CARD17P, PPBP, SNHG16, VRK1, HCST, TNFAIP6, WNK4, CFAP53, EBF1, CRTAM, TNFAIP3, OAZ3, ITGA1, RBMXL1, MGARP, ODAM, TDRD7, NPR2,
CYTOR, MX2, C6orf62, ACTG2, VWA3A, AGER, TRIM69, TPTE2P3, ACTA2, PRRT2, ZNF506, ANKRD42, SPMIP6, H2BC15, TAF10, FTH1, TTC32, UCHL1, KIAA0319, STRN, DUSP6, TSACC, NFU1, KLRK1, KRT9,
WDR45, INSL4, NFKBIZ, HBEGF, KRT35, RHCG, RPS15A, FXR1, SYTL2, RPL14, CENPH, PF4, IFI44, GNL1, LOC100506797, SLC38A4, MRPL20, GNA13, SUMO2, BATF2, PAPOLG, CEP135, SV2C, CORT, CARINH,
ZNF397, LOC338620, LMLN, BCOR, MPL, KLHL5, ZNF300P1, TOMM5, YTHDF2, JAKMIP2, TSLIG1, ZNF530, UBE3A, RAB3IP, FASTKD4, CALHM6, MT1F, PCGF3, IFNB1, CALML5, SKA2, KRT31, PI3, MIA2, FAM161A,
PARP6, TAC3, FAM184B, RPL15, UBE2QL1, CYP2C18, PRTG, NEDD4L, DPPA3, NQO1, NOL8, GAPDHS, LYRM4, FOSB, NPHP1, DTX3L, RSPH10B, DQX1, ERICH2, PAPLN, LOC100129620, GTF2IRD2, GDF1, MYO1G, EAF1,
MRPL37, TMOD4, IL6ST, KLK8, ZC3H6, TPST1, TRIM14, DNAJC8, CD300E, C9orf85, ATP6AP1L, RPE65, CCDC170, ZDHHC11, SH2D1A, FRZB, SIGLEC11, IFI44L, MECOM, LOC100131195, CASS4, C6orf118, PMP2, MSX1, SPEN-AS1,
CDKL3, C17orf78, FAM209A, PNPT1, RPL23AP82, PMAIP1, CXCL11, LAMP3, RNF183, PCDHGA3, LYSMD2, ASAH2, LOC399815, ACSM2B, PLGLB1, HNRNPA3, ZNF436-AS1, LOC100507311, RYBP, H2BC21, FHDC1, AASDHPPT, MT1G, COMMD6, KRT24,
CETN2, LRRC37BP1, TNNI1, CPEB4, TENT4B, BTBD16, CHMP4C, NMRK1, H4C1, PIGL, PDYN, C2, PPM1K, CFAP300, EDN1, RC3H2, UBE2B, SMS, UBE2Q1, CALM1, CECR7, TJAP1, GARNL3, RNF32, CH25H,
SNAI1, LSM6, P2RY14, RSPH4A, DNASE1L3, PSME3IP1, ENAH, MYL4, AOX1, GOLGA6L6, PRPH, ZBTB1, ZNF75D, MSH4, NPC1L1, SELENOW, RAB33A, SSX2, ID2, ZNF532, CEP70, LASP1NB, CAMLG, TRIM43, GCA,
TNFSF10, CA13, SLC23A3, CCDC122, ZNF425, OAS2, WDR49, PRSS38, IGKC, KRTCAP3, GTF2H5, RASGRP3, TTN, PLA2R1, LOC283788, ITM2A, FAM90A1, ITGBL1, LOC100506098, LOC389765, CGREF1, IFIT3, MRPL23, RBM24, SLC25A23

Decreased expression (300):
AGPAT4-IT1, EPN3, KIDINS220, PPP1R13B, MELTF, ATG2B, CISH, DYNC2I1, LIN37, LOC100132790, LOC339803, DEPDC5, CSTF1, MRPS22, ATG16L2, CTC1, ADRB2, APLF, MCM6, CBFA2T2, RNF114, KCNK5, ARF6, TTC12, UBQLN1,
DCAF4, SLC2A1, PHF8, EIF3C, CIITA, ZFYVE27, UBC, RASSF4, ZNF780A, COG8, NMT1, LRRC56, KTI12, EHD2, SLC45A4, LYSMD4, ANKHD1, NOPCHAP1, ZSCAN18, PAM, KALRN, RAD54B, IVNS1ABP, ZNF624, CDK12,
INPP5E, GEMIN4, DACT1, EDA, FDXACB1, WDHD1, IGF2R, B3GALT4, ZFYVE28, TANC1, UBE3C, SPATA13, DZANK1, ZNF37BP, ZDHHC24, NIN, IST1, EHMT1, PPP1R35, FHIP1B, TNRC6B, BRD8, HKDC1, CIT, OFD1,
EEF2K, RHOU, TOB2, KIF13B, ZNF438, PRKCA, NAT10, POP1, CENPO, PRKAB1, CCT6A, MPZL1, CYB561, CDCA4, CA8, CCDC9B, HADHB, TRAF6, LIPT2, ZNF555, PAICS, TSTD2, CCDC6, CD44, TMEM125,
ZNF282, UQCRQ, SND1, FIGNL1, DLX6-AS1, FDFT1, AHSA2P, MATN1-AS1, BIRC3, GIT2, SLC46A1, LINC02693, RIPOR1, VASH1, EXOSC3, EEA1, PLEKHA7, ZNF226, CARD10, ZNF747, UBE3D, CKAP2, ABHD10, CDCA7, ZRANB3,
USP35, DFFB, STK40, BRF1, SERBP1, KLHL21, THOC3, RIMOC1, LOC100288893, RBM5, ATP7B, HEXIM2, ECT2, KIF16B, FN1, TCN1, ZNF35, LRRC8E, MSL2, MINDY1, MYBBP1A, HCFC2, TTC21B, FZD5, BTBD8,
MIR17HG, TLR1, NAPG, LINC00265, CEP128, FOXD2, PDGFRB, BRAT1, GTPBP10, GUSBP11, PRKAB2, TTLL7, TTC7A, MOCS1, DELE1, SMC6, USP49, AHCTF1, WDR20, NCK1, CPM, RNF168, GEMIN8P4, KLF2, TDP1,
CYFIP1, TEC, NUP98, ATP6V0E2-AS1, NUDT4, PRPF38A, NKTR, ZNF354B, STARD9, DPY19L1, AKAP9, UFL1, SCYL3, AUNIP, ZNF572, RTEL1, ASB2, ABCA1, YPEL2, RIMBP3, CD109, BTRC, GNL3, ZNF783, DOCK4,
ARHGEF7, MRPS24, PLD1, NASP, PPP1R12B, SMAP2, CLBA1, AMZ1, SDR16C5, ARAP3, DNM3, ZNF830, PRAG1, ADCY4, HDHD3, BTD, ALS2, ROR1, KIAA1549L, DIAPH2, ZNF276, DHX36, MGC27345, PLEKHA6, PSPC1,
EIF4ENIF1, BAG2, FIRRM, RTTN, CBX7, GPANK1, THSD4, PLCE1, MBD2, ZBTB3, TAX1BP1, MBD5, DIS3L2, KANK1, L1CAM, UMPS, LAMB3, STARD8, FIP1L1, IGHMBP2, AEBP2, TMEM39A, SYNM, FERMT1, ZNF165,
EP400P1, MMACHC, SHROOM4, AUH, ZNF710, HIP1R, KLF12, PIK3C2G, NBAS, C2CD2L, RREB1, AIFM2, LPAR3, ZNF606, NUP43, LRRC3, PANK4, DTNBP1, ASXL2, AP5S1, ESPL1, CDK9, AKAP13, MCPH1, DYNC1I2,
NOP16, TTC17, PARP16, SLC1A4, ZNF613, P4HA2, JAG2, MACC1, SEMA3D, PC, SIK3, NCOA3, ZNF561, LYSMD1, DYRK2, MRNIP, ESRP2, OIP5-AS1, ADCY1, HECTD1, DZIP1L, MIEN1, VANGL1, TIFA, ADAM8

Gene set: A-Vietnam-1203_CIP048_RG3-2004(H5N1)mutPB2-627E_12Hour_None_GSE43203
Study: GSE43203
Link: http://www.ncbi.nlm.nih.gov/geo/query/acc.cgi?acc=GSE43203
